Gene set: BRD-A79768653_sirolimus_A375_24_h_0.04_um
Species: Homo sapiens
Database: Harmonizome dataset LINCS L1000 CMAP Signatures of Differentially Expressed Genes for Small Molecules
Set type: small molecule perturbation
Association: gene-small molecule associations by differential expression of gene following small molecule perturbation
Measurement: gene expression by L1000 assay

Increased expression (78):
MET, MS4A4A, STAT1, DPP4, IL7R, DDAH1, IKZF1, ITGA3, GLS, CCR7, TRIB2, ADIRF, PEG10, PDZK1IP1, CDKN1B, CDKN1A, SDC1, KRT8, TFF1, BEX4, NRCAM, DSP, TSPAN4, FARP1, KRT17,
TP53, TFPI2, HLA-DQB1, PHLDA1, KRT7, DECR1, ACKR3, EPS8, PTPRK, ABCC3, SLC67A1, SKAP2, CD55, TRAPPC6A, NEAT1, ALOX5, TPP1, RBKS, TST, CXCL10, ALDH6A1, RSRP1, PAPSS2, SCGB2A2, CXCR4,
MAN1A1, CPE, DGLUCY, GREM1, LGALS3BP, NELL2, HLA-DQA1, DNMT3A, RPS6KA2, LAMB1, MDFIC, ANXA4, SLC6A8, IGL, RARRES2, CAMK2N1, RHOBTB3, CADPS2, VCAN, TM7SF2, TPD52L1, HMGA2, SOX11, 1060P11.3, SCGB1D2,
IGF1R, CCND1, GRB7

Decreased expression (31):
AMD1 APOBEC3B BMPR1A CASP2 CCNA2 CDC25A CDC42 CDC6 CDH3 CHEK2 CLU CYB5A DDX39A GLUL GNAS GPRC5A HSPA2 MCM10 MMP9 NLRP2 NRIP3 NUSAP1 PLPP3 PROM1 PTCH1
RCAN1 RGS2 SLC5A6 SPARCL1 TUBB USP6NL
